# CPC006 HA1E 6H-valdecoxib-177.6

Organism: Homo sapiens
Source: Enrichr library LINCS L1000 Chem Pert
Set type: genes differentially expressed after treatment with a drug or compound
Resource: https://clue.io/

Up-regulated or higher (43):
ATP6V0E1, ITGB3, EPS15, EPOR, C2CD5, GRN, CEP76, PMPCA, IL16, CCDC144A, RARB, CPD, NR2F6, AASS, GRID2, PTK2B, GYS1, GPATCH1, C1QA, PLCE1, EBP, ATG5, WASHC3, DYNC2LI1, AP2S1,
ST3GAL6, CTF1, FLJ42627, UBE2C, DHX9, TDRD3, PDGFRA, ASRGL1, PAX4, CD33, PTMA, KNL1, ADH5, IGHM, PNLIPRP2, SLC27A3, PGGHG, HK1

Down-regulated or lower (18):
RPP38, CASP6, DRAM1, AVPR2, ZNF10, GYG2, CBX8, AMDHD2, CXCR5, NOP14-AS1, ATP2A3, NTRK2, GPR63, AGK, CYP2R1, ATF7IP, CORO1A, CPNE6
